# PIM1 NMH002 NEU 6H:BRD-K70792160-003-03-8:10

Organism: Homo sapiens
Source: KEA3, L1000FWD kinase drug targets library
Content: genes that change under drugs that target the kinase (L1000)

Genes (423):
AARS1, ABCA1, ACAA1, ACAA2, ACAT2, ACKR3, ACOX2, ACSL3, ADA2, ADGRG6, ADO, ADRA2A, AGTR1, AHNAK2, AKAP8L, ALB, ALDH8A1, ALDOB, ALOX5AP, AMD1, AMPD3, ANOS1, ANXA10, ANXA3, ANXA4,
AOC1, AQP9, ARHGAP29, ARHGAP44, ASPH, ASPN, ASS1, ATF3, ATP10B, ATP1B1, ATP6AP1, AUTS2, BAZ1A, BCL3, BHMT2, BIRC3, BNIP3L, BRD3, BSDC1, BTBD3, C1QA, C1QB, CA12, CA2, CALML5,
CAP1, CAP2, CARS1, CAST, CAV1, CCL19, CCNB2, CCND2, CCR7, CD14, CD177, CD320, CD34, CD3D, CD55, CD79A, CD9, CDC20, CDH3, CDH5, CDHR1, CDK19, CDKN1A, CEACAM6, CELSR2,
CEMIP, CEP350, CEP70, CES2, CETN2, CHI3L1, CHST1, CLC, CLCA1, CLU, COG2, COL10A1, COL3A1, COL6A3, COL9A2, COPS7A, CP, CPB2, CRYAB, CSF2RB, CSRP2, CTPS1, CTSG, CTSZ, CX3CL1,
CXCL12, CXCR4, CYBA, CYFIP2, CYP2C8, CYP3A4, CYP3A5, CYP51A1, DACT1, DAXX, DDIT4, DEFA5, DEFA6, DFFB, DHCR24, DHCR7, DNAJC12, DPT, DUSP2, DUSP4, DYRK3, E2F3, EBP, ECM1, EGFL6,
EGR2, EIF1AY, ELANE, ELF3, ELOVL5, ELOVL6, ENC1, ENDOD1, ENPP2, EPB41L4B, EPHB2, EPHX1, EPS8L2, ETNPPL, ETV5, EVI2B, F9, FA2H, FABP3, FABP4, FABP6, FADS1, FADS2, FANCL, FARP1,
FASN, FCGBP, FDFT1, FDPS, FGF13, FGGY, FHL1, FHOD3, FKBP1B, FLI1, FLNA, FN1, FUT8, FZD7, GABRP, GAL, GDF15, GLRX, GMFB, GPM6B, GPX3, GRP, GSTA1, GUCY1A1, GUCY1B1,
HLA-DPA1, HLA-DQA1, HLA-DQB1, HMGCR, HPD, HPGD, HSD17B7, ID4, IDI1, IDS, IFI30, IFITM1, IFRD2, IGF2BP3, IGFBP5, IGHD, IGHM, IGKC, IGLJ3, IGLV2-23, IL13RA1, IL1RN, IL32, IL6R, INSIG1,
IPO13, IRF8, ISG20, ITGA6, ITGAV, ITGB2, ITGB3BP, ITPR1, KCTD12, KLF6, KLK10, KNG1, KRT13, KRT14, KTN1, KYNU, L1CAM, LCN2, LCP1, LDLR, LGALS3, LGALS3BP, LGMN, LHFPL6, LIMA1,
LIMCH1, LMO4, LPCAT1, LRRC15, LSS, LTF, MAP2K6, MAPT, MCTP1, MDFIC, MECOM, MEIS1, MELK, METRN, MGP, MIA, MICA, MICB, MKRN1, MME, MMP11, MNAT1, MS4A3, MSMO1, MTCL1,
MTHFD2, MUC2, MYBPC1, MYH10, MYO6, NAV2, NDE1, NDRG2, NEDD9, NIBAN1, NID1, NIT1, NPEPL1, NPY1R, NRIP3, NSDHL, NUP210, OGFRL1, OPN3, ORM1, P3H2, PALLD, PCNA, PCOLCE, PCSK1,
PDGFD, PDLIM5, PGAM1, PGD, PHGDH, PIGR, PIN1, PIR, PLA2G2A, PLAAT4, PLAGL1, PLBD1, PLEKHJ1, PMP22, PNPLA3, POLR2I, PPFIBP1, PPL, PPP1R13B, PPP1R15A, PPP4R1, PRKACB, PRNP, PRSS2, PRSS21,
PTGDS, PTGER3, PTTG1, PTX3, PYROXD1, RAB26, RAB31, RALBP1, RARRES1, RARRES2, RB1CC1, RBP1, RCAN1, RDH11, REG1B, REG3A, RELB, RHOBTB3, RNASE1, RNASE2, RNASE3, RNASE6, RNF167, RNF5, RNPS1,
RPL36, RPS11, RPS6KA2, S100A2, S100A8, S100A9, SATB2, SCAND1, SCARB2, SCD, SCG5, SCUBE2, SDC2, SDCBP, SEC14L1, SEL1L3, SELE, SELENOP, SELENOW, SEMA3C, SEPTIN11, SERHL2, SERPINA5, SERPINE2, SERPINF1,
SERPINI1, SFTPA2, SFTPC, SIDT1, SKP2, SLC14A1, SLC16A6, SLC1A3, SLC2A6, SLC43A3, SLC47A1, SLC4A4, SLCO2B1, SLPI, SMAD7, SMAGP, SORL1, SOSTDC1, SPARCL1, SPINK4, SPON2, SPRED2, SQLE, SQSTM1, SRSF4,
SRSF7, STAG2, STC2, STK26, STS, STUB1, TACSTD2, TAL1, TBC1D31, TBC1D9B, TGFB1I1, TGFBI, TGM4, TJP2, TMEM45A, TMEM97, TNC, TNFAIP2, TPM1, TPSAB1, TRBC1, TRD, TRIL, TRIM38, TRIP13,
TSEN2, TSPAN4, TSPYL5, TYROBP, UPK1B, UPP1, VCAM1, VEZF1, VNN1, VOPP1, WARS1, WBP2, WDTC1, WFDC1, WIPI1, YWHAB, ZBTB18, ZG16, ZIC1, ZNF12, ZNF24, ZNF512B, ZNF711
